Gene list: MGS207 C2c12 myotube day2 diff inhibition MAPK v control GSE25763
Species: Homo sapiens
Database: Enrichr library SysMyo Muscle Gene Sets
Study: GSE25763
Set type: genes differentially expressed in disease samples or models against controls
Resource: http://sys-myo.rhcloud.com/

Up-regulated or higher (300):
ARSB, RALGPS2, MKI67, THEM6, KNTC1, UXS1, LPCAT1, IGF1, AKR1C14, CDK5, UBE2C, TPST1, SFRP4, PLK1, TUBB, MYCL, TRIM2, TARS3, QDPR, 1190002N15RIK, MCTP1, CORO2B, SOX8, DNMT1, ARL6IP1,
LRRC17, BEX3, RAB3A, BC005764, 6430548M08RIK, DZIP3, TM7SF2, CCDC8, GSTM1, LPL, CRLF1, ESCO2, RCAN1, MUM1, D930015E06RIK, TBC1D4, SLC43A2, SPAG5, 5031439G07RIK, RFWD3, FAM171B, RNF145, AQP1, CDK1, CCNF,
RACGAP1, IMPA2, RBM47, GDF11, VASN, RAD54L, PAQR8, LMCD1, TACC3, PIK3R3, HASPIN, LRRN3, H1-1, ZFP704, TROAP, NCAPH, LGALS9, KIF22, MIS18BP1, BC034090, TUBB3, DHCR7, CASP3, MAD2L1, CHAF1B,
ZWILCH, AMPD3, CENPA, DTX4, DCN, LIMK1, KIF23, GAMT, KIF20A, ASF1B, CCNE1, MYF5, CENPN, KHK, BC055324, CDCA2, CD34, MKNK2, TRIM34B, H2BP2, BCL2L11, RPL31, SLC25A10, MCM5, PRIM1,
CCNA2, PRKAG2, MCM4, FSCN1, GTSE1, IQGAP3, IDH2, PI15, ECT2, KIF4A, MAPK8IP1, TTYH3, H2AC15, IGHV8-8, ACSS2, EHD3, DTL, DCBLD2, IRF6, PEG3, BLNK, 1700025G04RIK, WDR6, CDCA5, FBXO5,
ANLN, RGS2, ADI1, SEMA3C, SLC25A11, ABHD8, INPP5J, SPC25, GPNMB, H1-5, GAS1, DEPDC1B, ACAT2, ARHGAP26, VEGFD, PTTG1, GFRA1, BIRC5, CDCA3, ARHGAP19, SESN3, SIX1, ABCD2, EBF3, MLLT3,
NEIL3, MBLAC2, FAM13A, PLAT, ADORA2B, KIF2C, GLUL, MAP3K4, GSTA4, RPL35A, H2-T10, GLT8D2, C330027C09RIK, SIPA1, CTNNAL1, GEN1, PPARGC1A, RCAN2, 5430435G22RIK, CDKL5, RHOU, POLQ, CAVIN2, FIGNL1, FBXO32,
INSIG1, CD28, LANCL2, ELOVL6, DZIP1, LRRC30, UAP1L1, SMC2, UHRF1, TCF19, HDAC11, HADH, HACD4, TICRR, HSPA4L, BUB1, ABHD14B, SCRN1, ESPL1, SNN, NRN1, PIMREG, TTK, SGO2, GXYLT2,
THBD, ARHGAP18, FDFT1, NXF7, RSPO3, CREB5, MAP2K6, CENPE, DHCR24, MATN2, CAPN6, RNF122, KNL1, PPP2R2B, VSNL1, ZFP395, FADS2, AFAP1L2, KIF18B, PEG10, CDCA8, MT1, CDK15, PRKAR2B, DLGAP5,
ASPM, CNKSR3, SNTB2, EYA1, DDAH2, ICA1, TGM5, DCLK2, MAPRE2, RALGDS, SACK1D, ARHGAP11A, CDCA7L, MCAM, TMOD1, PCYT2, DPYSL2, MELK, RAD54B, TSPAN2, FASN, STIL, KNSTRN, 1110007C09RIK, RBMXL1,
FOXRED2, TRIM59, BRIP1, TYMS, MXD4, MT2A, EPHB6, TUBB2B, CPT1A, PBK, GM10336, KIRREL3, JPT1, AURKB, ADRA1B, CMTM3, BUB1B, CDC25B, PDZRN3, CCNB2, DOCK1, LSS, CMBL, B4GALT5, GSTM7,
AURKA, PLXNA2, HMGN3, VAV3, TMPO, IDH1, KIF11, GNPTAB, TTC3, NCAPG, PRC1, POLE2, SKA3, GAS2L3, P3H2, EEIG2, MTR, NAP1L2, FOXM1, MCM7, LMNB1, ERCC6L, NEK2, TSPAN15, SHCBP1
